# CRCGN009_HEPG2_24H:F16

Organism: Homo sapiens
Source: Harmonizome dataset Carcinogenome Chemical Perturbation Carcinogenicity Signatures
Set type: small molecule perturbation
Association: gene-small molecule perturbation associations by differential expression of gene following small molecule perturbation
Measurement: gene expression by L1000 assay

tolazamide 5.0 um perturbation at 24 h in HEPG2 (Carcinogenome)

Increased expression (23):
MAP7, CYCS, HSPA1A, CARMIL1, MLLT11, PPP1R13B, KLHL9, HERC6, ZFP36, TBPL1, DYNLT3, HLA-DMA, INPP4B, AMDHD2, STIMATE, PLSCR1, MOK, TRAM2, PNKP, LCN2, GATA2, GADD45A, TXNL4B

Decreased expression (19):
PCNA, TM9SF2, PCK2, TLCD3A, KDM3A, FBXL12, CDC20, DSG2, CCNB2, IARS2, CASP7, IDH1, MAP4K4, CDKN1B, MAPK13, ASAH1, VDAC1, CAB39, EIF5
